CPC005 A375 6H-trichostatin a-10.0
Homo sapiens, Enrichr library LINCS L1000 Chem Pert

Set type: genes differentially expressed after treatment with a drug or compound
Resource: https://clue.io/

Up-regulated or higher (233):
ANGEL2, POGLUT2, ATP6V0A2, BNIP3, CD200, FBXL12, FRMPD1, CDKN2A, NPTN, XK, ORC1, COL1A1, DMWD, TAF9B, CCDC144A, ALAD, PRY, GOLGA1, GHR, TGFB2, FBXO24, STIMATE, CPNE6, LAMA3, BHMT2,
DAP, CDC20, EPS8, DKC1, GINS3, AGFG2, DNAH3, C5, SNX3, AKR1C2, FZD1, DDX52, ITPK1, DUSP22, ATP6V1F, RNH1, DCTD, PRCP, IL16, B9D2, CYP11A1, EIF3A, STAT3, CCDC86, ZNF91,
APBA1, AKAP8L, CMPK1, PLS1, ALAS1, RELB, RETREG2, KAZN, DSG2, CRH, SDHAF3, INE1, CCKBR, CCNA1, CLEC16A, TADA3, KATNA1, ADCK2, NAXD, ALOX15, EFNB3, C6orf62, NUDT21, HESX1, ZNF862,
PTGES, ELK1, C1QA, STUM, TRIM2, KLHL35, NOLC1, DST, GNAI3, DIMT1, IFI44L, TGOLN2, CFH, NR0B2, ST3GAL6, CA5BP1, CHRDL1, COPS8, COPS7B, CCP110, CCL8, PLSCR3, NUDCD3, IGHM, LHFPL6,
ZNF821, COCH, CASQ2, C11orf71, MPIG6B, CPNE3, APOE, POU3F2, PPP2R2D, ARHGAP28, ABRAXAS2, GNAQ, CCNA2, HNRNPH2, HMOX2, PAGR1, AURKA, PPP2R5D, GRK6, BAX, APEH, AMHR2, ITGB3, CCDC59, PRKCQ,
TEDC2, CD3E, NEU2, EPS8L1, IKBKE, PMPCA, CACNA1F, TCP11L1, CRISP1, AGRN, HES1, EXOG, NRG1, CREG1, EMG1, LOC220594, NOTCH1, ITGB4, DMTN, CD163, PPP6R1, FAS, DENND2D, KIF18B, CACNA1D,
NEUROG3, ATXN2L, ARL4C, USP22, COL18A1, AKR1C3, OR1D2, RARB, PIN1P1, DR1, ZNF586, CELSR3, CREBL2, ACTN2, CACNB2, UBR7, LAP3, ANGPTL4, CCND2, CD1B, CLN5, REX1BD, CDKL3, IL25, STK10,
DNASE1L3, SYNRG, ZNF430, PNLIPRP2, CYP51A1, ANK2, NSG2, EDNRA, PCDH1, PTK2B, ARIH1, F11, MTF2, PMP22, NPBWR2, DNMT3L, DLGAP4, ATP5PF, CALCRL, BMP15, TAF7L, ANKRD34C, CCND1, MCOLN1, NR0B1,
ZSCAN32, CD2BP2, COPZ2, DHRS12, GAPDH, GADD45A, FUT1, CA12, PRPF4, KLHL26, ITPR2, RRAGA, C1QB, JAG2, NRP2, ENOSF1, ALDOB, GNB5, EPOR, DDX42, NPY, FOXC2, ALDH7A1, IL17RC, ZNF593,
ABR, ERV3-2, H2AX, BTF3P11, MAPK9, DHX38, NR2F6, AK2

Down-regulated or lower (161):
OXA1L CALML3 JMJD6 CDK5RAP3 ARL4C ARHGAP25 FBN1 CCHCR1 HRC GABRB1 BBS4 HLA-DMA CBS GAA NUS1P3 WDR83OS CD247 CDC14B CSPG5 GDI2 CRHR2 RPAP1 B3GALT1 AHSP STAT5B
IL4R CDC14A ADRB3 CD207 AKT3 DOCK6 CISD1 IFNA14 SNU13 MSH6 DOK2 EIF5A BPHL DDX3X KNG1 H3C8 COL4A6 TNPO2 DCLK2 PRR15L RECK GAPDH CASP6 ACSBG1 ADAM12
TXNL4B HAVCR1 MOG FAM171A1 HIP1R HBB UBE2L6 CROCC AUH CCL5 CASKIN2 ASMT CCDC88A INF2 ADM VPS72 RFX5 CALY SMYD3 FHL2 FAM120A DTNA ARHGAP33 BMP4 RAB11FIP2
DNAJC6 CACNA1I GRIN1 CAPZA2 ADAMTS12 ERAP1 PRDX6 AASDHPPT GUF1 ACTN4 DDX43 EZR DYRK1B FKBP1A CLEC7A ACO1 CYP2A7P1 BMP1 DNAH17 HFE RNMT COPZ1 POP4 LINC01565 TRIO
ADSL CTRL DMAC2L CDHR1 GGCX DICER1 CACNA1G SH3BP5 ALX3 NOSIP DPYSL3 NUSAP1 RUVBL1 ASGR1 ALDH1L1 ZNF395 BHLHE40 GTF2H5 BRD3 PTPN1 AGK CDX1 EIF4A1 ACTR2 METRN
AMACR PCM1 JPT2 GABRR2 DNAJC4 PDIA5 DAXX CGGBP1 TUBB6 CEP43 LYRM1 CDV3 SESN1 NIPSNAP1 CHL1 HR44 ADH5 ESR1 GPR137 KCNA6 KBTBD2 TRMT5 CROCCP2 CPD EPHA2
HINFP AGER ALMS1 EXOSC4 CBLB MAPKAPK2 ARID5B DNAI2 TMCO1 RPN1 ATP5PO
